Experiment: linc1559 experiment 142
Species: Mus musculus
Database: LncRNA2Target, expression changes after lncRNA knockdown or overexpression

Genes that go up (2):
- Dennd6b (DENN domain containing 6B)
- Hsph1 (heat shock 105kDa/110kDa protein 1)
